Set: 0198306-0000-7102
Species: Homo sapiens
Database: Harmonizome dataset CMAP Signatures of Differentially Expressed Genes for Small Molecules
Set type: small molecule perturbation
Association: gene-small molecule associations by differential expression of gene following small molecule perturbation
Measurement: gene expression by microarray

Increased expression (100):
ACOT11, ALDH4A1, APBB2, APLP1, ARAP1, ARFGEF2, ATOSB, ATP11A, ATP8B2, B3GNT4, BACH2, BAZ1B, BGN, BRF1, BTF3P12, CCNO, CD2BP2, CIB2, CIDEC, CLCN2, CPD, CRYBG2, CSNK1E, CYLC1, CYP1A1,
CYP3A4, DAGLA, DENND2D, DLG5, E2F4, EGR2, EPHB2, EVC, EXTL3, FEM1B, FLJ11292, FOXP3, FUT4, GAD1, GFOD2, GPER1, H2AC14, H3C2, HNF1B, HPS6, IL15RA, INO80B, IQCE, ITIH2, ITK,
KDM5C, KIFC3, KLF12, LETM1, LPCAT4, LPP, LRRC61, MAP2K7, MAP3K12, MARK4, MED1, MED14, MED18, MGC12488, MLH3, MRPS12, MYL5, NEBL, NPR2, PANK3, PBXIP1, PDLIM7, PFDN4, POLG, PPIL2,
PTCH1, PTCRA, PTTG3P, RAB11B, RGS10, RNF126P1, ROR1, RTEL1, RUSF1, SCN9A, SDC3, SEMA4D, SH3BP2, STMN1, TDRD3, TECPR2, TMEM242, TNK1, TRAPPC14, TRD, TRIM45, TSFM, UBOX5, ZNF512B, ZNF747

Decreased expression (100):
ACOT8, ADCY6, ADPRM, ALS2CL, ANKZF1, ANOS1, AP5S1, APH1B, ARHGEF28, ATAD2, ATAD2B, AUH, AZI2, B3GNT2, BANK1, BCL11B, C3orf18, CDC37, CHRNA5, CILK1, CLASP1, CNN2, COMMD10, CPOX, DARS2,
DCBLD2, DCTN4, DDA1, DNAAF2, DNAJA2, ERF, ERO1A, EXOC5, GABPA, GDE1, GNA14, GTPBP2, HOXB13, IFIT2, IL11RA, IL18, KRT86, LINC00339, LPAR6, LYPD3, MATCAP2, MBTPS2, MCTP1, MGAT4B, MINDY3,
MMP1, MPDU1, NBEAL2, NDRG4, NRSN2, NUBPL, NUTF2, P2RX4, P4HB, PECR, PERP, PIGH, PIGT, PLCD1, PLXNB3, POLM, POMT2, PSAT1, PSMC3, RAB23, RAB5B, RGS17, RHBDF2, RHOC, RPS10P5,
RPUSD2, RUSC2, SCEL, SCRN3, SGPP1, SNIP1, SYNC, SYTL2, TBL1XR1, TBXAS1, TMEM131L, TMEM230, TMEM38B, TMEM62, TRMU, TSKU, UBE2M, UBE2S, UBXN2B, UNC119, USP21, USP8, WDR91, YIPF5, ZXDC
